Gene list: Hydrogen Peroxide 784 mouse GSE3078 sample 3599
Species: Mus musculus
Database: Enrichr library Drug Perturbations from GEO
Study: GSE3078
Set type: genes differentially expressed after treatment with a drug or compound
Resource: http://www.ncbi.nlm.nih.gov/geo/

Up-regulated or higher (199):
Ier3, Hmga1b, Plk2, GM3601, Rpl27a, Hspb1, Rpl37a, Cstb, Tomm6, Gadd45b, Gm6402, Ywhah, Rplp0, Hbegf, Ppp1r15a, Uqcrc1, Btg2, Rpl4, Gm9790, Hspa1a, Uba52, Ptp4a1, Atf3, Rps10, Actg2,
Fam162a, Psma4, Gm13363, S100a6, Rpl39, Cct5, Rpl23a, LOC100503055, Rps23, Rps3, Acta1, Ereg, Gm16374, Tnnt3, Asb5, Rpsa, Pabpn1, Ccnl1, Uqcrb, Cct3, Cnbp, Slc2a1, Gapdh, Cct2, Lgals1,
Ranbp1, Rps27rt, Mafk, Ly6a, Rpl35, Rpl22l1, Oser1, Gm5805, Dnajb4, Rps15, Hspa5, Rps26, Hspa1b, Dnajb1, Ccng1, Tcim, Trp53inp1, Npm1, Hax1, Cox5a, Noct, Gpx1, Fosb, Mif, Ube2n,
Rpl17-ps9, Snhg1, Pomp, Pfn1, Actc1, Ppp1r10, Psmd14, Myl6, Fos, Rpl28, Serpinh1, Esd, Maff, Eif6, Ccl2, Tnni1, Myc, Bnip3, Rps27l, Ccn2, Rps28, Eef1a1, Gt(ROSA)26Sor, Gm12481, LOC100044627,
Tagln, Rpl31-ps17, Rps27a, Dstn, Rpl7a, Tsc22d1, Ero1a, Rps12, Rpl36al, Wsb1, Fth1, Aldoa, LOC630855, Mdh2, Pkm, Rps5, Eef2, Rpl26, Cycs, Ptges3, Rplp2, Gpi1, Rpl38, Nfkbia, Ifitm3,
Rpl41, Npc2, Cox8a, Tra2b, Nr4a1, Cks1b, Kcnk2, Nupr1, Chchd2, Rps17, Nme2, Slc19a2, Gm12191, Rpl23, Hmox1, Mdm2, Psma2, Rpl10a, Phlda3, Psmb7, Snrpe, Anxa5, Ran, Rplp1, RAB1,
Rpl34, Eno1b, Rpl10, Cox6a1, Mylpf, Rps16-ps2, Gadd45g, Capg, Gm5526, Atf4, Rpl3, Slc3a2, Rps6-ps4, Rpl8, Psma6, Ldha, Bhlhe40, Gas5, Fkbp8, Fau, Phlda1, Rab5if, Ubc, S100a4, Rps11,
Timp1, Ttn, Gdf15, Jun, Gm6788, Ifrd1, Cryab, Gm8225, Ptgs2, Eif5a, Cks2, Rps24, Nudcd2, Rpl6, Dusp1, Ppib, Gadd45a, Smim3, Hmgn2-ps1, Pcna, Rps2, Rpl21, Nme1, S100a10

Down-regulated or lower (401):
Aars1, Ablim1, Aco2, Actr2, Actr3, Adam9, Adcy7, Ago2, Ajuba, Amfr, Amotl2, Ank, Ankrd1, Anln, Apobec2, Arfgef1, Arhgap21, Arhgef2, Arid1a, Arl2bp, Atf6, Atp13a3, Atp1b3, Atp2a1, Atp2a2,
Atp5mk, Atp6v1a, Atp6v1d, B230219D22Rik, Bicd2, Bin1, Btg1, C78339, Capza2, Casq2, Cbfb, Ccdc80, Ccn1, Ccn4, Ccnd3, Ccndbp1, Ccng2, Ccnl2, Cd164, Cd200, Cdc34, Cdc42ep1, Cdc42ep3, Cdh15, Cdh2,
Cemip2, Chac1, Chpf2, Cited2, Ckap5, Ckm, Clasp1, Clic1, Clic4, Clint1, Clk1, Clk2, Cltc, Cnep1r1, Cnot1, Col1a1, Col1a2, Col3a1, Col4a1, Col4a2, Col5a1, Col5a2, Col6a3, Copa, Crip1,
Csde1, Csnk1a1, Ctbp1, Ctdnep1, Ctdsp2, Ctnnb1, Cul7, Cxcr4, Cxxc5, Cyb5r1, Cyb5r3, Dag1, Ddb1, Ddx1, Ddx3x, Ddx50, Dennd2b, Des, Dipk2a, Dync1h1, E2f8, Edem3, Egr1, Ehd4, Ehmt2,
Eif3a, Eif3c, Eif4b, Eif4g2, Ell2, Emc2, Emp1, Eno3, Errfi1, Esyt1, Ext1, F2r, Fasn, Fbn1, Fgfrl1, Fig4, Flna, Fn1, Fst, Fstl1, Fus, Fyn, Fzd1, Fzd2, G0s2,
Gabarap, Gas1, Gm11702, GM19558, Gm19579, Gm2223, Gm3150, Gm4076, Golph3, Gorasp2, Got2, Gpc1, Grn, Gsk3a, H1f0, H2ac23, H2bc13, Has2, Hectd1, Herpud1, Hes1, Hipk3, Hmgcs1, Hrc, Hspg2,
Ice1, Igfbp5, Inppl1, Ints6, Iqgap1, Ireb2, Irs1, Irx3, Islr, Itga7, Itgb5, Jdp2, Jup, Kbtbd2, Kif5b, Klc1, Klf2, Klf5, Klhl26, Kmt2e, Kpna2, Lamp2, Larp1, Larp4b, Ldlr,
Lims1, Lmo7, Lox, Lpp, Lrp1, Lrp10, Lrrc58, Lrrn1, Macf1, Maged1, Malat1, Map4, Map7d1, Marcks, Mbnl1, Mef2a, Mef2c, Mef2d, Mest, Mid1ip1, Midn, Mki67, Mknk2, Mlec, Mmp14,
Mob4, Mospd1, Mprip, Mrtfa, Msln, Msn, Psap, Myadm, Mybph, Myh3, Myh4, Myh8, Myh9, Myo10, Myo18a, Myo1c, Myod1, Myom2, Nckap1, Ncor2, Ndrg4, Ndufa13, Neat1, Nedd4, Nek7,
Nes, Nfe2l1, Nfix, Niban2, Nid1, Nid2, Nisch, Notch3, Nploc4, Npnt, Nsfl1c, Nudt4, Ogdh, Otud4, P3h4, Pacs2, Pacsin2, Palld, Pbrm1, Pbxip1, Pcdhga10, Pde4dip, Pdgfrb, Pdha1, Pdlim3,
Pdlim4, Pdzrn3, Pebp1, Peg3, Phc2, Phldb2, Pip4p2, Pisd, Pitx2, Pkia, Pkp1, Plekhg5, Plxnb2, Pmepa1, Pnrc2, Polr2a, Preb, Prkaca, Prkar1a, Prmt5, Prpf8, Prrc2a, Psmd1, Psmd2, Psme4,
Pum2, Tns1, Pygm, Qki, Rab11b, Rad21, Ranbp2, Ranbp9, Rasa1, Rb1, Rbms1, Rc3h2, Rchy1, Rdx, Rhbdf1, Rhob, Rhoq, Rnd3, Rnf11, Rnf145, Rnf4, Rock2, Rps21, Rtn4, Samd4,
Samd8, Scamp1, Scd1, Scd2, Schip1, Sdc2, Sdha, Sdhc, Sec31a, Selenot, Septin9, Serinc1, Set, Sh3glb1, Six1, Slc38a2, Slc44a2, Slc4a7, Slc7a5, Smarca5, Smpx, Snai2, Socs2, Socs5, Sox4,
Spats2, Sppl2a, Spry1, Sptan1, Sptbn1, Sqle, Srebf1, Srebf2, Srp54a, Srsf5, Stk17b, Strn3, Svil, Syap1, Synpo2, Syvn1, Tanc1, Taok1, Tbx15, Tcf12, Tenm3, Tgfb1, Tgfb1i1, Tgfb3, Thbs1,
Thbs2, Timp2, Tjp1, Tln1, Tmem123, Tmem165, Tnc, Tnnt1, Tpr, Trim35, Trio, Trp53inp2, Tspan14, Ttc3, Tubb2a-ps2, Tulp4, Txnip, Uba1, Ubac1, Ubap2, Ube2d1, Ubr4, Ubr5, Ugcg, Unc5b,
Uso1, Usp47, Vasp, Vcan, Vcl, Vps35, Vps4b, Wasf2, Wfs1, Wls, Wnk1, Wnt10a, Wsb2, Wwtr1, Xbp1, Xist, Ywhag, Zbtb18, Zeb1, Zfp26, Zfp275, Zfp36l1, Zfp955a, Zmynd8, Zranb2,
Zyx
